Organism: Homo sapiens
Source: Enrichr library LINCS L1000 Chem Pert
Set type: genes differentially expressed after treatment with a drug or compound
Resource: https://clue.io/

Up-regulated or higher (138):
ALDOC, RARB, LMO4, IFI44L, CLCNKB, PPP2R5D, BTF3P11, FZD1, GGCX, ARHGAP35, CDC14A, HCG4, TANC2, CD3G, ABHD6, APMAP, ITGA8, CLIP1, PMP22, RREB1, CEP72, KDM4B, REEP4, CENPN, SPDL1,
SLC25A46, AICDA, STX1A, GABBR2, AAK1, DSP, ARHGAP22, FASTKD1, GAR1, AAGAB, CYP4A11, CEP76, ATP6V0C, WNT6, ARID5A, IL13RA1, BAD, KRT10, AP3S2, GYG2, HTR3A, ST8SIA3, TOR1AIP1, XBP1, ARHGAP19,
IL22RA1, CRYGA, KRIT1, GOLGA2, ANP32A, ALMS1, CNOT7, PPIE, ANO3, PTPRJ, PRY, PPFIBP2, PLCE1, CD7, GYS1, CHD3, NEMP1, PRDM10, MAOB, CNOT3, SLC27A3, HSPA1L, PRDM16, TAF1D, ITGB2,
ITGB3, FMO2, EIF4B, IFNGR1, AKAP13, PLSCR1, ELK4, NPEPL1, GPRASP3, DAXX, DNTTIP2, CHD5, ABCC8, NPBWR2, CYLD, HNRNPA3, PPIA, EP400, C2CD5, XPO7, NIPSNAP1, KHDRBS3, NR2F6, EIF3M, ASMT,
PNLIPRP2, ST3GAL6, BABAM2, IGSF3, NCAPD2, EPS8, NTRK2, BCR, KAZALD1, ASRGL1, ALG8, NUP188, IL16, NR0B2, ARAP2, CHD7, ATP2A3, TWF2, MIR9-1HG, GRID2, ARL2BP, PMPCA, CNOT8, KAT7, CDH3,
FRMPD1, FUBP1, HEY1, NR0B1, HNRNPR, RPA1, DHRS2, CDC14B, CEND1, ADH5, CD4, ENPP1, MROH9

Down-regulated or lower (38):
GPR22, TNFRSF4, ITGB3BP, OLFML2B, SLC38A6, HSPA13, ATXN10, ASH1L, NOP14-AS1, BHMT2, ASIC2, BNC2, MBNL1, SMC4, CCDC40, ITFG1, KIF20A, NPR2, HEATR1, APOC4, GCAT, CHN2, ATRX, GFPT1, KCNK7,
CYP4F11, TBPL1, OXA1L, CDK5RAP3, PPP2R5B, HEMK1, DUSP4, CUL4B, CACNB2, CLN8, BRCA2, CGREF1, ABCC2

Set: CPC006 PL21 6H-BRD-K08316444-0.63
